Futibatinib_NCI-H23
Homo sapiens, Harmonizome dataset Tahoe Therapeutics Tahoe 100M Perturbation Atlas

Futibatinib perturbation in NCI-H23 cell line (Tahoe Therapeutics)

Set type: drug perturbation
Association: gene-drug perturbation associations by differential expression of gene following drug perturbation
Measurement: gene expression by RNA-seq

Increased expression (100):
TMSB10 PABPC1 RPLP1 HSP90AB1 KTN1 EEF2 HSP90AA1 RPS19 GAPDH RPS8 RPL23 YBX3 RPL34 PCBP2 RPL35A RPS4X TFPI2 RPS27 RAB7A RPL5 PER1 KDM6B HSPD1 RPS6 EGR1
RPL17-C18orf32 RTN4 BRD2 RPL12 RBM25 BRD4 RPL9 P4HB RPS17 RPL37A TPI1 PFN1 PFDN2 RPL8 EEF1G NACA MEF2D RPL37 ATP5F1E NFAT5 RPL36 RPL28 FTH1 LOC102724023 RPL26
MT2A GARS1 RPLP2 EIF1 RPL31 RPS12 ATP1B3 YBX1 FTL AKAP9 SEPTIN7 RPL35 RPS15 TUBA1B EIF5B UBE2D3 PABPN1 EEF1A1 RPS21 AXL RPLP0 KMT2D SESN2 PPIG PPDPF
RPS23 RPS20 HLA-A GPRC5A RPS10 LRRC23 HMGA1 RPL18 RPL21 PNN RPL7A EIF4A1 SMC4 CHCHD2 SFPQ PTMS RPL27 PSMA7 ANP32B LUC7L3 SLC2A3 CSNK1E SHC1 RPS16 RPL30

Decreased expression (100):
AKAP12, THSD4, RAD51B, ITPR2, IMMP2L, GRAMD1B, EXOC4, TANC2, TAS2R14, PDE4D, HMGA2, NCOA7, PHLDB2, HSPA5, IGF1R, ERRFI1, VCL, ERC1, AHNAK, PRKDC, NF1, OSMR, ATXN1, MTHFD1L, SMAD3,
TRIO, ITGB1, ZBTB20, ADAR, FNDC3B, STAT1, ASAP1, RIMS2, SHANK2, EML4, RNF213, CSGALNACT1, DENND5B, KCNQ5, RERE, BBX, EGFR, LRPPRC, FMNL2, RYR3, ZFAND3, EHBP1, USP34, SUPT3H, PTK2,
KCNMA1, MACF1, SEMA3C, TPM4, PARP14, PDE10A, BABAM2, CUX1, PNPT1, SENP6, CDK17, THADA, STC1, RASSF8, CCDC91, SRGAP1, CSDE1, MAP3K20, AFF3, ARB2A, ACTR2, NABP1, SMYD3, CAP1, HNRNPU,
WDR70, MMP12, BMP5, SBF2, CACNA2D1, TFPI, CD2AP, PYGL, BICD1, ATG7, DENND1A, BASP1, TLK1, PITPNC1, LDHA, TBC1D5, BCAS3, UBE2E2, PTPRN2, ETV6, WWTR1, ITGA2, HNRNPA2B1, CCND1, PGK1
